Organism: Homo sapiens
Source: Harmonizome dataset LINCS L1000 CMAP Signatures of Differentially Expressed Genes for Small Molecules
Set type: small molecule perturbation
Association: gene-small molecule associations by differential expression of gene following small molecule perturbation
Measurement: gene expression by L1000 assay

Increased expression (102):
- 1060P11.3
- A2M (alpha-2-macroglobulin)
- ABHD6 (abhydrolase domain containing 6, acylglycerol lipase)
- AMIGO2 (adhesion molecule with Ig like domain 2)
- ARL4C (ARF like GTPase 4C)
- BLNK (B cell linker)
- C3 (complement C3)
- CALD1 (caldesmon 1)
- CAV1 (caveolin 1)
- CCN1 (cellular communication network factor 1)
- CCND2 (cyclin D2)
- CD44 (CD44 molecule (IN blood group))
- CD52 (CD52 molecule)
- CDH13 (cadherin 13)
- CHI3L1 (chitinase 3 like 1)
- CKB (creatine kinase B)
- CLEC2B (C-type lectin domain family 2 member B)
- COL11A1 (collagen type XI alpha 1 chain)
- COL1A2 (collagen type I alpha 2 chain)
- COL4A1 (collagen type IV alpha 1 chain)
- COL5A2 (collagen type V alpha 2 chain)
- COL6A2 (collagen type VI alpha 2 chain)
- COLEC12 (collectin subfamily member 12)
- CPE (carboxypeptidase E)
- CTAG2 (cancer/testis antigen 2)
- CXADR (CXADR cell adhesion molecule)
- CXCL9 (C-X-C motif chemokine ligand 9)
- DKK3 (dickkopf Wnt signaling pathway inhibitor 3)
- DPYSL3 (dihydropyrimidinase like 3)
- ECM1 (extracellular matrix protein 1)
- EIF5A (eukaryotic translation initiation factor 5A)
- EMP1 (epithelial membrane protein 1)
- ENO1 (enolase 1)
- EPAS1 (endothelial PAS domain protein 1)
- EPB41L3 (erythrocyte membrane protein band 4.1 like 3)
- FGFR3 (fibroblast growth factor receptor 3)
- FHL1 (four and a half LIM domains 1)
- FILIP1L (filamin A interacting protein 1 like)
- FN1 (fibronectin 1)
- FST (follistatin)
- GAGE3
- GBP1 (guanylate binding protein 1)
- GNAS (GNAS complex locus)
- GPNMB (glycoprotein nmb)
- GREM1 (gremlin 1, DAN family BMP antagonist)
- HLA-B (major histocompatibility complex, class I, B)
- HLA-DQA1 (major histocompatibility complex, class II, DQ alpha 1)
- HOPX (HOP homeobox)
- ID4 (inhibitor of DNA binding 4)
- IGFBP5 (insulin like growth factor binding protein 5)
- IGFBP7 (insulin like growth factor binding protein 7)
- KCNK3 (potassium two pore domain channel subfamily K member 3)
- KCNS3 (potassium voltage-gated channel modifier subfamily S member 3)
- LCK (LCK proto-oncogene, Src family tyrosine kinase)
- LEF1 (lymphoid enhancer binding factor 1)
- LOC100272216
- MAGEA3 (MAGE family member A3)
- MAOA (monoamine oxidase A)
- MMP9 (matrix metallopeptidase 9)
- MSN (moesin)
- MXRA5 (matrix remodeling associated 5)
- MYO1D (myosin ID)
- NELL2 (neural EGFL like 2)
- NIBAN1 (niban apoptosis regulator 1)
- NPIPB3 (nuclear pore complex interacting protein family member B3)
- NPTX2 (neuronal pentraxin 2)
- OLFM4 (olfactomedin 4)
- OS9 (OS9 endoplasmic reticulum lectin)
- PCK1 (phosphoenolpyruvate carboxykinase 1)
- PCSK1 (proprotein convertase subtilisin/kexin type 1)
- PEG10 (paternally expressed 10)
- PLVAP (plasmalemma vesicle associated protein)
- PRAME (PRAME nuclear receptor transcriptional regulator)
- PRUNE2 (prune homolog 2 with BCH domain)
- PTK2 (protein tyrosine kinase 2)
- PTN (pleiotrophin)
- QPCT (glutaminyl-peptide cyclotransferase)
- RCBTB2 (RCC1 and BTB domain containing protein 2)
- RGCC (regulator of cell cycle)
- RTN1 (reticulon 1)
- RUBCNL (rubicon like autophagy enhancer)
- SLCO3A1 (solute carrier organic anion transporter family member 3A1)
- SMC1A (structural maintenance of chromosomes 1A)
- SOCS2 (suppressor of cytokine signaling 2)
- SOD2 (superoxide dismutase 2)
- SOX11 (SRY-box transcription factor 11)
- SPARC (secreted protein acidic and cysteine rich)
- STC1 (stanniocalcin 1)
- SULF1 (sulfatase 1)
- TCF4 (transcription factor 4)
- TFPI2 (tissue factor pathway inhibitor 2)
- THBS2 (thrombospondin 2)
- TIMP3 (TIMP metallopeptidase inhibitor 3)
- TMEM158 (transmembrane protein 158)
- TMSB15A (thymosin beta 15A)
- TRHDE (thyrotropin releasing hormone degrading enzyme)
- TRIB2 (tribbles pseudokinase 2)
- TSPAN12 (tetraspanin 12)
- VAMP1 (vesicle associated membrane protein 1)
- VEGFA (vascular endothelial growth factor A)
- XCL1 (X-C motif chemokine ligand 1)
- XIST (X inactive specific transcript)

Decreased expression (152):
APPBP2, GCH1, ZMYND11, KYNU, DCPH1, NET1, PPP2R2A, AKR1C3, RCHY1, WAC, COMMD3, CRK, TOB1, ZBTB11, CDC20, TBPL1, SLIRP, CORO1C, PCM1, CNOT7, TSPYL1, DDX3Y, PBK, CA12, PNP,
TCN1, YWHAE, TPD52L1, CHSY1, MCM10, DBF4, TSKU, PPP6C, NXT1, RBM14, BMI1, RPS11, CGRRF1, RPP25, NRIP1, TFAM, ZNF217, CCNA2, HOXC6, BAG3, TSPYL5, RPL36AL, SNX11, XBP1, POLE2,
EIF4B, PTGES, GDI2, AURKA, BAZ1A, JPT1, PARP2, MRPS30, NOAZFP, PPM1D, LARP4B, USP22, CDC42EP4, RFK, DLGAP5, YME1L1, BCAS3, CDKN3, MNAT1, ABCF3, CST3, CDKN1B, BAMBI, HSPA14, SYNCRIP,
RAB14, CENPA, TIMM9, MGAT2, ALDH3B2, SOX4, EIF4E, CDC123, TUBD1, KRT14, PITRM1, CKS2, BUB1, SHLD2, ATP6V0E1, ANXA3, LYSET, DKK1, PFKP, IDI1, PLAC8, GABPB1, LXN, UBE2E1, SUV39H1,
ZDHHC6, PAN2, ZMYM2, SNAPC1, IGFBP4, ASF1A, CYP1B1, SEPHS1, RPP30, SRSF7, AMD1, COIL, MSRB2, TFF1, UBE2C, EAPP, NAT1, TRA2B, CHPT1, SIX1, ARID4B, YTHDC1, TM4SF1, NUP62, SRSF3,
PRPF4, BASP1, ACOT9, TACSTD2, TBP, PLK1, RPS4Y1, RPP38, ATF1, RBM39, KDM5D, NR2F2, NOTCH2, ARMCX6, BST2, ASNSD1, GATA3, UCP2, PSMG1, EIF1AY, DNAJB1, BCAS2, DEFB1, ANK3, HEXIM1,
RAE1, B3GNT1

Gene list: BRD-A60245366_-666_MCF7_24.0_h_10.0_um
